# MYCN (DataSet_01_160)

Organism: Homo sapiens
Source: KnockTF
Method: differential expression after knockdown or knockout of a transcription factor or cofactor; direction is not given

Most changed genes, in the source's order (500):
FUCA1, CDCA7L, KCNJ2, OPTN, H2AC6, TDRD7, ENPP4, SUSD1, FAT4, SYNGR3, TP53INP2, EIF4EBP1, SLC2A3, SERPINF1, AQP11, TSPAN31, ITGA6, FIG4, GEM, VLDLR, TEX19, SPOCK1, SERTAD4, TMEM100, DDN,
H3C6, CD200, NPC2, PNP, PLD5, LMBR1L, HOOK1, PDLIM3, ITGAV, ZNF610, UBE2QL1, PTGR1, CRYL1, POPDC2, ULBP2, MGC45800, FGF20, L3HYPDH, ECI2, SYNE3, ARHGAP42, SLC6A15, DDAH2, IRF9, PTH2R,
AKTIP, PTPRN2, CDCA3, CCDC136, MAN2B2, PLPP6, GLCE, FUT4, SEMA3C, RIIAD1, SLITRK5, HS3ST3A1, ADM, PPP1R21, SEMA3E, ARC, SLC26A11, SCG5, GCA, BMAL1, NIPSNAP3A, FAM169A, TMEM150C, ZBTB4, LIN7B,
SHANK3, ARNT2, DNAAF9, GSDME, UNG, APH1B, FBXL2, SCN3A, TM7SF2, HMGCLL1, ADRB2, NYAP1, PPEF1, NDC1, ETHE1, TRIM9, LYAR, KLC2, ADAMTS3, C8orf48, RNASEL, ZNF571, HGF, FKBP11, AHRR,
PKIG, NEIL3, H2BC21, RAB5B, FKBP1B, LOC644242, SLC22A5, SPHK1, PDGFRL, RMI1, CAMKV, CYFIP2, JUP, ANKMY2, RAPGEF4, TPRG1L, JDP2, PODXL, LBH, SEMA4F, RAB6B, BBS2, LOC100287482, SLC40A1, ANKRA2,
EXOSC5, ATP9A, POLR1G, TXNIP, DCLK1, NCEH1, PBK, NELL2, LOC283404, P2RX4, NOP14, CLMP, ZNF91, TMEM123, ATXN1, ANGPTL2, ARL15, SPAG1, SDC1, HES1, TNNI3, QPCT, OSCP1, ASS1, CCNG2,
GPR160, TAF4B, OAS1, CHEK2, DUSP6, NACAD, AMN1, H2BC8, SEPTIN3, NRBP2, PIGW, DHX32, CTSO, CDKN2D, DNASE1L1, BZW1, LOC729678, MAK16, CTSC, BBS12, RAB2B, HPDL, LOC375190, DCN, INSM1,
REEP6, H2BC5, GALNT6, SOSTDC1, LOC339803, NEFH, GOLGA1, FICD, C6, ODAM, STC2, C2CD2, PHYH, ROGDI, ADCYAP1, ARSD, TMEM130, PRRT2, TUBD1, BAG3, CNTNAP2, ANKRD33B, CCNDBP1, ANXA4, SBK1,
LURAP1L, GPX3, SH3BGR, NID2, KRCC1, RHOU, MKNK2, GEMIN5, CNKSR3, PCDHAC2, ANKRD6, CORO1A, LTBP1, RNF175, KIFAP3, BAMBI, RAB4B, BCL2L12, VANGL2, VSTM2A, IPO4, PUS1, POLD1, RNF182, TAGLN3,
ATP6V1G1, MCM2, DUSP2, MLKL, IKZF5, OGFRL1, C18orf32, CACNB3, ACTL6B, ITGB5, H2BC4, MNS1, RPL22L1, CDCA7, LRRC34, CD59, KCNIP4, GABRB1, ABCC10, CCNE2, IL13RA1, GPBAR1, TWNK, TMEFF2, THAP2,
GNG3, PFAS, CDH24, SMIM3, CDK8, PCYOX1, WIPF2, CABLES1, SLC31A1, WBP1L, GADD45A, CRISPLD1, KIAA0513, TYMS, CMPK2, ZNF334, H4C8, MTFR1L, MANSC1, BLVRB, DZIP3, MYBBP1A, MYC, RRAGB, ACP6,
WDR47, CDCA8, ST8SIA2, DPP6, SCN5A, EEIG2, LBR, JAM3, DLEU1, NEK7, LRRC4, BGN, FZD7, SEMA4C, SAMD8, CFAP300, GCH1, LYSET, CTSK, PDE2A, LCA5, CPED1, CCDC86, TBC1D32, HMOX1,
SELENOM, CADM2, CPE, CYSLTR2, NCAPD2, SLC17A5, WDR35, PLAT, FZD3, CA11, PSMB10, TRIAP1, PLPPR4, RAB9B, ARL5B, PCSK1, AGPAT3, TRIM14, CDH10, NPM3, LDHAL6A, RIN2, EZR, ACAD8, CENPA,
TMEM127, PPP1R16B, GM2A, MATCAP1, ZNF177, SENP8, TRIP13, FRMD5, SERINC5, PEX11B, CCDC92, ZFP90, SELENOW, GRAMD1B, MEIS3P1, FGL1, ZNF862, TMEM200B, PLXDC2, KDM5B, KCTD21, ZNF367, ZBED6, UTP25, KCNMB4,
TPPP3, PLSCR3, PGAP6, PGM2L1, NEU1, NECAP1, SOX7, LRRN3, TXNRD3, ZNF468, PIGM, ENTPD7, FAM89B, NXPE3, CLIP3, MLF1, B3GALT2, CEP19, SPRYD7, NAGK, TRIM58, MSRB2, TBC1D13, GINS3, ZNF404,
DDIT4, PSAT1, PDP1, GABRG2, DIMT1, CDC20, NT5E, RGS4, ATOSB, INSIG1, PRMT3, MAEA, CROT, DUT, LINC00526, ZNF329, G6PD, NR1D2, DHX37, PLGRKT, H3C10, ARID3B, MYD88, SFT2D2, HK2,
BTBD10, MBOAT7, PIP4K2C, RFXAP, KIF3B, PPP2R5B, PARP4, ZNF805, POLR3GL, EPHA8, PUS7, SWT1, PLS3, ZSWIM6, ADGRB2, ATP7B, PEX19, RGS8, TGFBR3, MEGF9, BSDC1, EZH2, CAMK2N1, RAC2, SLC25A39,
CXXC4, CRH, LNP1, WDHD1, CDC6, PPCS, PHLDA1, CXXC5, APLP1, SOWAHC, SCAND3, AGPS, PPRC1, MPND, LRRTM1, SYT2, DCK, SLC25A20, TSPYL4, LIAT1, COX5A, SLC35A3, MPZL3, SGSH, P2RY6,
NRXN1, TRAPPC14, A1BG, TBC1D31, PLPP5, HMMR, EMC10, SNX21, YIPF1, TDRP, MT2A, SECISBP2L, SLC31A2, DPH2, MFAP2, ZNF319, ZFYVE26, HS3ST2, PAG1, MSX1, RNF41, MAN1C1, GALC, TRPA1, OIP5,
E2F8, KIFBP, ALDH1A3, ASIC1, WBP2, FHIP1B, SERINC1, FUT1, VCAN, DYNLT3, NES, AP1G2, SLC41A2, EXOC1, AMOTL2, POMP, CENPU, PLA2G12A, THAP8, SACK1D, CDC45, C5orf34, SPATA20, FLJ90757, CREBRF
